Organism: Homo sapiens
Source: Harmonizome dataset LINCS L1000 CMAP Signatures of Differentially Expressed Genes for Small Molecules
Set type: small molecule perturbation
Association: gene-small molecule associations by differential expression of gene following small molecule perturbation
Measurement: gene expression by L1000 assay

Increased expression (100):
1060P11.3 ABLIM1 AKR1B10 ARHGEF2 ASNS ASS1 ATF3 ATF4 BTG1 CBS CCNG2 CDKN1A CFB CHAC1 CPNE1 CST7 CTSL DCLK1 DDIT3 DDIT4 DSC2 DUSP4 DUSP5 EFNA1 EIF4EBP1
ELANE ETS2 FNDC3B GAA GADD45A H2AC6 HBD HES1 HMOX1 IARS1 ICAM1 IER5 IL32 JUNB KCNJ2 KLF6 KRT7 KRT81 KYNU MARS1 MCL1 MPO MYC NEBL NFIL3
NFKBIA NTRK2 OGT PAPSS1 PCK2 PCSK1 PDGFD PHGDH PNRC1 POPDC3 PRTN3 PSAT1 RAP1GAP RELB ROBO1 S100A14 S100P SARS1 SAT1 SEL1L3 SERPINA3 SERPINB1 SLC7A11 SNHG32 SOD2
SOX4 SOX9 SQSTM1 SRGN STC2 TES TGFA TM4SF1 TRAF5 TRIM16 TSC22D3 TSKU TSPAN7 TUBB2B VAT1 VCAM1 VEGFA WARS1 WDR45 XIST ZBED2 ZFAND5 ZFP36L2 ZNF292 ZNF91

Decreased expression (131):
PTDSS1, PPP1R1A, POLE2, CENPF, MCM3, SRSF3, CENPA, RPS4Y1, GINS1, PCLAF, CDKN3, RFC2, KIF20A, KIF4A, CDC45, H2AX, NEK2, PLK4, NCAPG, CDK1, MAD2L1, BRCA1, ICMT, LIG1, EBP,
UBE2C, DSCC1, SPDL1, FOXM1, DTL, NCAPH, FBXO9, CENPN, CENPM, ORC6, PHTF2, TK1, RRM2, NRGN, LSM5, TOP2A, ATAD2, GTSE1, DHFR, CEP55, PCNA, STMN1, TACC3, MKI67, SPC25,
RACGAP1, FANCI, HJURP, RFC5, STIL, CDKN1C, NCAPD3, FOLR1, SAR1B, MICB, CDCA3, ASF1B, AGR2, KIF23, MCM10, SMC2, ASPM, PLK1, GNAS, STRA13, DNAJC9, BLM, VRK1, RAD51, ZWINT,
BIRC5, EXO1, NDC80, SNRNP25, KIF18B, MCM5, KIF14, UBE2S, TRIP13, POLR3K, PBK, CMC2, DUT, GINS3, PTTG1, POLA2, CDK2, IQGAP2, CDC25A, CDC6, TPX2, TMSB15A, FEN1, DLGAP5, OIP5,
SPAG5, H2AZ2, PIMREG, BUB1, GINS2, RAD51AP1, PGRMC1, CDCA8, KIF2C, CCNF, CCNB2, RRM1, AP2S1, HMMR, PRC1, RAD54B, MELK, CENPU, RPA3, CDC20, RFC3, TMPO, GHR, GMNN, KIF11,
LMNB1, CCNA2, FDFT1, MYBL2, NCAPG2, TYMS

Gene set: BRD-K59469039_-666_MCF7_24.0_h_10.0_um
